Organism: Homo sapiens
Source: Harmonizome dataset CMAP Signatures of Differentially Expressed Genes for Small Molecules
Set type: small molecule perturbation
Association: gene-small molecule associations by differential expression of gene following small molecule perturbation
Measurement: gene expression by microarray

Increased expression (99):
MARCKS, PIK3R5, FNTB, GRIP2, PLPPR3, ACAD10, PDCD4, ZNF783, ZZEF1, AP4S1, CPQ, SNW1, FAM3A, LAIR2, OTUD4, RAB11B, HGH1, KIR3DX1, IFFO1, MAPKAPK2, USP5, AEN, FAS, B3GNT1, ZNF219,
FBXL18, VPS13D, IQCK, BICRAL, BEST1, SCAI, BORCS6, RPS14, PLCL2, RFXAP, LOC729164, ITGB5, ECE1, RMND5B, RASA3, AXIN1, ACOX3, GRK2, IKBKG, BMP1, LRP2, SMYD2, MTUS1, PBXIP1, S100A11,
GABARAPL1, PTCRA, PIN4, HCFC1R1, MMP19, KPTN, BTBD7, ZNF254, GNG7, HNRNPR, MIIP, UBE2D4, DPH5, TMPRSS15, TRIP11, LMNA, ALDH2, TUBB3, FAM168A, CA11, AGPAT4, WDR5B, MAST2, SIK3, MTHFS,
BMP15, GLP1R, SLC22A14, C1orf56, BBS9, PIK3C2B, RNFT1, SWAP70, DOC2A, NF1, ZHX2, SOS2, PXN, UCN, FER, WDR33, PLSCR3, CYP3A4, PMP22, MLF1, OGG1, MGAT2, ANKRD26, TSC22D4

Decreased expression (98):
- ACTR8 (actin related protein 8)
- AMIGO2 (adhesion molecule with Ig like domain 2)
- ANKRD11 (ankyrin repeat domain 11)
- ANKRD55 (ankyrin repeat domain 55)
- ANXA2P2 (annexin A2 pseudogene 2)
- APOBEC3C (apolipoprotein B mRNA editing enzyme catalytic subunit 3C)
- ARHGEF10L (Rho guanine nucleotide exchange factor 10 like)
- ATAD3A (ATPase family AAA domain containing 3A)
- ATG4A (autophagy related 4A cysteine peptidase)
- BAP1 (BRCA1 associated deubiquitinase 1)
- BLVRB (biliverdin reductase B)
- BTBD2 (BTB domain containing 2)
- CARM1 (coactivator associated arginine methyltransferase 1)
- CBL (Cbl proto-oncogene)
- CEP83 (centrosomal protein 83)
- CGREF1 (cell growth regulator with EF-hand domain 1)
- CINP (cyclin dependent kinase 2 interacting protein)
- CIRSR (corepressor of RBPJ and splicing regulator)
- DCPS (decapping enzyme, scavenger)
- DECR2 (2,4-dienoyl-CoA reductase 2)
- DGAT1 (diacylglycerol O-acyltransferase 1)
- DNAL4 (dynein axonemal light chain 4)
- EEIG1 (estrogen-induced osteoclastogenesis regulator 1)
- EMSY (EMSY transcriptional repressor, BRCA2 interacting)
- ERCC2 (ERCC excision repair 2, TFIIH core complex helicase subunit)
- ERO1B (endoplasmic reticulum oxidoreductase 1 beta)
- FAM50B (family with sequence similarity 50 member B)
- FASTKD5 (FASTK mitochondrial RNA regulator 5)
- FHIT (fragile histidine triad diadenosine triphosphatase)
- FIP1L1 (factor interacting with PAPOLA and CPSF1)
- FOXN2 (forkhead box N2)
- GATC (glutamyl-tRNA amidotransferase subunit C)
- GCH1 (GTP cyclohydrolase 1)
- GEMIN8 (gem nuclear organelle associated protein 8)
- GPR35 (G protein-coupled receptor 35)
- GTF3C5 (general transcription factor IIIC subunit 5)
- H2BC10 (H2B clustered histone 10)
- HERC6 (HECT and RLD domain containing E3 ubiquitin protein ligase family member 6)
- HIVEP3 (HIVEP zinc finger 3)
- HP (haptoglobin)
- HPSE (heparanase)
- INPP1 (inositol polyphosphate-1-phosphatase)
- ISOC2 (isochorismatase domain containing 2)
- KAT2A (lysine acetyltransferase 2A)
- KATNIP (katanin interacting protein)
- KMT5A (lysine methyltransferase 5A)
- LIG1 (DNA ligase 1)
- MAPK3 (mitogen-activated protein kinase 3)
- MCRS1 (microspherule protein 1)
- MIR22HG (MIR22 host gene)
- NMB (neuromedin B)
- NPDC1 (neural proliferation, differentiation and control 1)
- PAF1 (PAF1 component of Paf1/RNA polymerase II complex)
- PAQR6 (progestin and adipoQ receptor family member 6)
- PIGT (phosphatidylinositol glycan anchor biosynthesis class T)
- PITPNM1 (phosphatidylinositol transfer protein membrane associated 1)
- PLEKHJ1 (pleckstrin homology domain containing J1)
- PNPLA6 (patatin like domain 6, lysophospholipase)
- PPFIA4 (PPFI scaffold protein A4)
- PRRG4 (proline rich and Gla domain 4)
- PTDSS2 (phosphatidylserine synthase 2)
- PTPN4 (protein tyrosine phosphatase non-receptor type 4)
- RAB17 (RAB17, member RAS oncogene family)
- RAC3 (Rac family small GTPase 3)
- RBM42 (RNA binding motif protein 42)
- RETN (resistin)
- RNF121 (ring finger protein 121)
- RNF141 (ring finger protein 141)
- RPS6KB2 (ribosomal protein S6 kinase B2)
- SALL2 (spalt like transcription factor 2)
- SCD5 (stearoyl-CoA desaturase 5)
- SKI (SKI proto-oncogene)
- SLC22A4 (solute carrier family 22 member 4)
- SMA4
- SMPD2 (sphingomyelin phosphodiesterase 2)
- STAG3 (STAG3 cohesin complex component)
- TESC (tescalcin)
- TMBIM1 (transmembrane BAX inhibitor motif containing 1)
- TMEM14A (transmembrane protein 14A)
- TNFRSF12A (TNF receptor superfamily member 12A)
- TRAPPC14 (trafficking protein particle complex subunit 14)
- TRAPPC2 (trafficking protein particle complex subunit 2)
- TRIM26 (tripartite motif containing 26)
- TRPS1 (transcriptional repressor GATA binding 1)
- TSPAN14 (tetraspanin 14)
- TSPYL2 (TSPY like 2)
- TTC4 (tetratricopeptide repeat domain 4)
- TUBA3C (tubulin alpha 3c)
- TYW2 (tRNA wybutosine-synthesizing protein 2)
- UBE2O (ubiquitin conjugating enzyme E2 O)
- WARS2 (tryptophanyl tRNA synthetase 2, mitochondrial)
- WDR46 (WD repeat domain 46)
- XAB2 (XPA binding protein 2)
- ZC3H3 (zinc finger CCCH-type containing 3)
- ZNF250 (zinc finger protein 250)
- ZNF552 (zinc finger protein 552)
- ZNF675 (zinc finger protein 675)
- ZNF816 (zinc finger protein 816)

Gene set: mebhydrolin-1333
